# BRD-K54256913_MK-1775_HT29_24_h_3.33_um

Organism: Homo sapiens
Source: Harmonizome dataset LINCS L1000 CMAP Signatures of Differentially Expressed Genes for Small Molecules
Set type: small molecule perturbation
Association: gene-small molecule associations by differential expression of gene following small molecule perturbation
Measurement: gene expression by L1000 assay

Increased expression (58):
- CHI3L2 (chitinase 3 like 2)
- AQP3 (aquaporin 3 (Gill blood group))
- PI3 (peptidase inhibitor 3)
- PSMD9 (proteasome 26S subunit, non-ATPase 9)
- HMG20B (high mobility group 20B)
- KPNB1 (karyopherin subunit beta 1)
- ZDHHC11 (zDHHC palmitoyltransferase 11)
- SNX10 (sorting nexin 10)
- TBC1D4 (TBC1 domain family member 4)
- SPARC (secreted protein acidic and cysteine rich)
- PSRC1 (proline and serine rich coiled-coil 1)
- FCMR (Fc mu receptor)
- PLK1 (polo like kinase 1)
- CIRBP (cold inducible RNA binding protein)
- CSRP2 (cysteine and glycine rich protein 2)
- GPM6A (glycoprotein M6A)
- TACSTD2 (tumor associated calcium signal transducer 2)
- CCN1 (cellular communication network factor 1)
- BST2 (bone marrow stromal cell antigen 2)
- CHI3L1 (chitinase 3 like 1)
- NCF1C (neutrophil cytosolic factor 1C (pseudogene))
- S100A2 (S100 calcium binding protein A2)
- PHLDA2 (pleckstrin homology like domain family A member 2)
- PEBP1 (phosphatidylethanolamine binding protein 1)
- KRT17 (keratin 17)
- TIMP1 (TIMP metallopeptidase inhibitor 1)
- EPHX1 (epoxide hydrolase 1)
- DHCR24 (24-dehydrocholesterol reductase)
- TCL1A (TCL1 family AKT coactivator A)
- PACSIN3 (protein kinase C and casein kinase substrate in neurons 3)
- GAL (galanin and GMAP prepropeptide)
- 1060P11.3
- SLPI (secretory leukocyte peptidase inhibitor)
- PRDX2 (peroxiredoxin 2)
- DST (dystonin)
- CAVIN2 (caveolae associated protein 2)
- AZGP1 (alpha-2-glycoprotein 1, zinc-binding)
- RUBCNL (rubicon like autophagy enhancer)
- KIF14 (kinesin family member 14)
- DKK3 (dickkopf Wnt signaling pathway inhibitor 3)
- CTSH (cathepsin H)
- ANXA3 (annexin A3)
- AURKA (aurora kinase A)
- CLSTN1 (calsyntenin 1)
- SLC7A5 (solute carrier family 7 member 5)
- FOSL1 (FOS like 1, AP-1 transcription factor subunit)
- HLA-DQA1 (major histocompatibility complex, class II, DQ alpha 1)
- MAPKAPK2 (MAPK activated protein kinase 2)
- ANP32E (acidic nuclear phosphoprotein 32 family member E)
- SGK1 (serum/glucocorticoid regulated kinase 1)
- LTF (lactotransferrin)
- PRF1 (perforin 1)
- EBP (EBP cholestenol delta-isomerase)
- SLC7A11 (solute carrier family 7 member 11)
- RGS1 (regulator of G protein signaling 1)
- IGHM (immunoglobulin heavy constant mu)
- EGR1 (early growth response 1)
- HOPX (HOP homeobox)

Decreased expression (56):
- ABCG2 (ATP binding cassette subfamily G member 2 (JR blood group))
- ADH1C (alcohol dehydrogenase 1C (class I), gamma polypeptide)
- AKR1C3 (aldo-keto reductase family 1 member C3)
- ALDH1A1 (aldehyde dehydrogenase 1 family member A1)
- ANK3 (ankyrin 3)
- ATP1B1 (ATPase Na+/K+ transporting subunit beta 1)
- CDK1 (cyclin dependent kinase 1)
- CHEK2 (checkpoint kinase 2)
- CPM (carboxypeptidase M)
- CRYBG1 (crystallin beta-gamma domain containing 1)
- DDC (dopa decarboxylase)
- DEPP1 (DEPP autophagy regulator 1)
- DTL (denticleless E3 ubiquitin protein ligase adapter)
- EFNB2 (ephrin B2)
- FAR2 (fatty acyl-CoA reductase 2)
- FRZB (frizzled related protein)
- GALC (galactosylceramidase)
- GATA6 (GATA binding protein 6)
- GUCY1B1 (guanylate cyclase 1 soluble subunit beta 1)
- HES1 (hes family bHLH transcription factor 1)
- HPGD (15-hydroxyprostaglandin dehydrogenase)
- HSPA1A (heat shock protein family A (Hsp70) member 1A)
- ID4 (inhibitor of DNA binding 4)
- IGFBP5 (insulin like growth factor binding protein 5)
- IL1R1 (interleukin 1 receptor type 1)
- JAG1 (jagged canonical Notch ligand 1)
- MDK (midkine)
- MN1 (MN1 proto-oncogene, transcriptional regulator)
- MTHFD2 (methylenetetrahydrofolate dehydrogenase (NADP+ dependent) 2, methenyltetrahydrofolate cyclohydrolase)
- NET1 (neuroepithelial cell transforming 1)
- NID1 (nidogen 1)
- NID2 (nidogen 2)
- OSR2 (odd-skipped related transciption factor 2)
- PCLAF (PCNA clamp associated factor)
- PDGFC (platelet derived growth factor C)
- PLCB1 (phospholipase C beta 1)
- PNMA8A (PNMA family member 8A)
- PRAME (PRAME nuclear receptor transcriptional regulator)
- RPS4Y1 (ribosomal protein S4 Y-linked 1)
- SLC24A3 (solute carrier family 24 member 3)
- SLC5A3 (solute carrier family 5 member 3)
- SRC (SRC proto-oncogene, non-receptor tyrosine kinase)
- SSPN (sarcospan)
- SST (somatostatin)
- SULF1 (sulfatase 1)
- TFPI2 (tissue factor pathway inhibitor 2)
- TMED10 (transmembrane p24 trafficking protein 10)
- TNS3 (tensin 3)
- TOMM70 (translocase of outer mitochondrial membrane 70)
- TOP2A (DNA topoisomerase II alpha)
- UBE2A (ubiquitin conjugating enzyme E2 A)
- UBE2C (ubiquitin conjugating enzyme E2 C)
- UCP2 (uncoupling protein 2)
- UGT2B17 (UDP glucuronosyltransferase family 2 member B17)
- UGT2B28 (UDP glucuronosyltransferase family 2 member B28)
- VCAM1 (vascular cell adhesion molecule 1)
